# Allantoin_SNU-1

Organism: Homo sapiens
Source: Harmonizome dataset Tahoe Therapeutics Tahoe 100M Perturbation Atlas
Set type: drug perturbation
Association: gene-drug perturbation associations by differential expression of gene following drug perturbation
Measurement: gene expression by RNA-seq

Allantoin perturbation in SNU-1 cell line (Tahoe Therapeutics)

Increased expression (100):
PDE4D, PKM, AHNAK, VCL, BMP10, EGFR, PYGB, ARL4C, B3GALT1, GLI2, IMMP2L, GSE1, FLNB, PRELID2, SOX6, GLI3, HJURP, NPAS2, MKI67, LOC112694756, GBE1, ENO1, AGAP1, SDK1, PDGFC,
BMP2K, EEF1A1, PHLDA1, EFNA5, TXNRD1, LOXL3, CCND1, SPRY4, BNIP3, MYO5C, DUSP4, RPLP1, SMYD3, RPS8, MACROD2, EEF1G, NBEA, TTC28, CITED2, TMEM65, TUBB4B, ENO2, S100A11, TM4SF1, ATP9B,
NAV2, ALDH1A2, RPS12, MAP3K14, RPL4, AMOTL2, TPM4, PRG2, RPL36, RPL37A, SEPTIN9, RPL18, SOX9, FBLN2, EEF2, ARHGAP25, HSPB1, GCNT1, YEATS2, TPI1, S100A4, FOXP1, RAB27B, ANKRD12, EZR,
SPTAN1, TRIOBP, CENPF, TOP2A, KLF2, FOXK1, UNC13A, TMSB10, XKR6, RACK1, TPX2, SMAD6, IRS1, ZNF608, RPS2, TGFBR3, TSC22D1, DIAPH3, ZMYND8, KLF3, GYS1, NCOR2, NFE2L2, CLIP1, SCAPER

Decreased expression (100):
HSPA5, HSP90B1, ERO1A, SSBP2, PTMA, GOLGA4, QKI, NAMPT, ZNF292, RBM39, KDM3A, KMT2E, RBPJ, TFG, NFAT5, GARS1, ZFAND3, ECT2, CPED1, TMSB4X, ITGB1, ELOVL5, RNF145, WAC, EML4,
CDC73, PPP2R2A, GFPT1, MKLN1, HSPA9, ACTG1, IARS1, RPL35A, PABPC1, NUP58, ARID4B, INPP4B, CCNL1, ZCCHC7, CRIM1, DYRK1A, USP3, RLF, RAB1A, SETD5, RTN4, CNOT6L, FBXO11, DSCAM, P4HB,
FNDC3B, COPA, TPT1, COG5, UBR5, PDIA3, RNMT, UBA6, CALR, TBL1XR1, RHEB, TRA2A, HSP90AB1, WDR43, MON2, ADAM9, NPM1, FXR1, NBAS, EPS8, DSTN, MSI2, S100A6, MATR3, PUM2,
SEC31A, NFIA, TMEM41B, PTBP2, LMAN1, ANKRD11, COPB1, LCORL, PDIA6, CHD1, CYP51A1, ZNF207, TTC3, NOP58, SLMAP, NCOR1, PRRC1, NAP1L1, MARCHF6, XPO1, CRY1, HMGCS1, JMJD1C, MAP4K5, BTAF1
